MAP3K4 knockdown 96h MCF7
Homo sapiens, Enrichr library L1000 Kinase and GPCR Perturbations

Set type: genes differentially expressed after knockdown, knockout, mutation or overexpression of the named gene
Resource: https://clue.io/

Up-regulated or higher (300):
ABCC8, ABHD17B, ACKR5, ADAMTS6, ADGRG3, AGRP, AKT2, AMELY, AP2A2, APBB2, API5, ARHGAP24, ARHGEF15, ARID3A, ARID4B, ARSB, ARSD, ATF7, ATG13, ATP1B4, ATP6V0A1, ATXN3L, AVPR1A, BCORL1, C5AR2,
CA5A, CACNA1B, CACTIN, CADM3, CAMKK2, CAPN10, CCDC30, CCN4, CDH20, CDKL1, CDON, CDX4, CELF1, CEP15, CHAT, CHRNA4, CHRNB4, CHRND, CLK3, CNNM2, CNTN2, COMMD9, COX8A, CRABP2, CROCCP3,
CTCF, DAGLA, DCAF15, DDX28, DHX34, DIAPH3, DMPK, DNAH6, DOP1B, DOT1L, DRD2, DTNB, DUSP8, EEF2, EFNA5, EHMT2, ELL, EML3, ERICH1, ESRRB, FAM163A, FGD1, FGF18, FLCN, FLJ20712,
FLJ21369, FLJ42627, FOXD2, FRMD8, FZD8, GABRB2, GABRQ, GBX1, GM2A, GPR4, GPR6, GRIP1, GSTK1, GTPBP1, GUCY2D, HBE1, HERC3, HES2, HEYL, HIGD2A, HMGXB3, HOXB8, HRH3, HS6ST1, HYDIN,
IL16, IL17B, IL3, ITGB1, KAZN, KCNC4, KDM8, KERA, KIAA0408, KLHL18, KNL1, KRTAP1-1, L3MBTL1, LILRA6, LINC00588, LINC01558, LOC100129648, LOC100130331, LOC100287483, LOC100288594, LRIT1, LRTM1, LTC4S, LYPD3, MAGEL2,
MAPK4, MC1R, MED16, MED25, MGAT3, MIP, MST1L, MTMR10, MTSS1, MYEF2, MYL4, MYO3A, MYO7B, MYOG, NEU3, NHLH2, NOS1, NPR2, NPVF, NRIP2, NTSR1, NUP214, OPN1SW, OR10H2, OR3A1,
OR7A10, OR7E24, OTOF, OTOR, PATZ1, PAX3, PCDHA3, PCDHB17P, PCDHB8, PCNX2, PCSK6, PDCL, PDE4A, PHAF1, PHC3, PHF2, PKM, PLA2G15, PLA2R1, PLEKHM2, PMFBP1, PNMT, PODXL2, POU6F1, PPP1CC,
PRAMEF10, PROC, PROZ, PRSS53, PTPRJ, PURG, RAB3D, RAB7A, RAB8A, RALY, RAPSN, RBM8A, RBMS3, RBMXL2, RCVRN, RELA, RETN, RGS14, RGS3, RHD, RHOBTB2, RIMS2, RIPPLY3, RMND5A, RNF103,
RNPS1, RPL13, RPL13A, RPL35, RPL4, RPL8, RPS2P45, RPS8, RPUSD2, RRN3P1, RRP8, RXFP3, SARDH, SCN4A, SCN8A, SCNN1D, SCTR, SEC14L5, SEMA6C, SGCD, SH2B1, SH2D3C, SIGLEC9, SIPA1L3, SIRT3,
SLC1A7, SLC24A2, SLC28A3, SLC38A2, SMG6, SMG7-AS1, SNTG2, SOS2, SOX10, SPATA6L, SPDEF, SPO11, ST8SIA3, STAB2, STEAP1B, SYT12, TACR3, TAS2R3, TAS2R7, TAS2R8, TBC1D29P, TCP10L, TEC, TEX15, TEX41,
TGS1, THRA, TIAM1, TKFC, TLK2, TMOD2, TMUB2, TNFRSF13B, TNFRSF25, TOB2, TP53I11, TRIM3, TRIM62, TRMT9B, TSR2, UBA52, USP22, UTS2, VWA7, WNT16, WRNIP1, WT1-AS, XIST, YARS2, ZBTB33,
ZBTB6, ZC3H3, ZC3H7B, ZFHX2, ZKSCAN8, ZNF154, ZNF157, ZNF221, ZNF263, ZNF276, ZNF335, ZNF355P, ZNF384, ZNF394, ZNF408, ZNF484, ZNF500, ZNF549, ZNF550, ZNF614, ZNF749, ZNF778, ZNF780B, ZNF821, ZXDB

Down-regulated or lower (300):
LDHC HSD17B3 ACRV1 PHB2 TAOK3 ZNF471 RPL7 IGHA1 GPKOW FIS1 VPS16 KRT37 GFM1 FAM182A SLC25A3 LOC100507284 PARN IL17A LOC729164 GPATCH4 PQBP1 ZIM2 AAGAB SLCO1A2 RFX3
MCF2 SLC67A2 IL12A USH2A KISS1 GPR50 AKIRIN2-AS1 MYH14 AOC2 AKTIP TSBP1 HTR1D WNT8B B9D1 P2RX3 ARMC9 IFNA17 ADPRM COQ8B RECQL5 PRO2964 MAN1A2 XIAP TMED1 SHCBP1L
LOC730227 CEP43 UGP2 PDE6H JAK3 YIF1B SRCAP TAS2R4 M6PR PRPS1L1 SBNO1 UEVLD SLC25A6 EPM2A MTNR1A HS3ST3B1 ATF6B TRMO ACTB IFNA21 CDC14A RNASEL PAPPA2 VCL OSGIN2
CYTH3 NPY6RP BCAN HOXA2 BRDT PCDHGA9 NAA80 IL23A GLP1R MASP1 GPR32 PHLPP2 RPAP2 GHSR TRNAU1AP CCR4 VDAC1 PIGO TGM5 PCDHGB6 CYP2U1 ADAM20 PVT1 IFNA6 C1QL1
GRIK4 XPNPEP1 PRY ULBP1 IGSF9B BTBD7 MAGEB3 MAS1 PRPSAP2 TPT1 PRKAA2 FAM224A SP2 H2AC15 ULK4 C13ORF41 DMC1 BCKDHB RBP3 MAGEC2 ANKS1B EPS15L1 AP4S1 CRYBG2 PKN2
ACOX1 ABRAXAS2 ZIC4 H4C13 KRT19P2 C2orf72 ADAM5 UBE2D4 CCT8L2 MTRF1L MSH4 DRC8 MRPS14 LILRA1 H2BC5 H2BC3 SLC35A1 FASTKD2 ATXN3 SSX3 GALK2 FAM204A MAU2 GUCA1A H4C4
IKZF2 GSN-AS1 NEURL1 LRP2BP KSR1 VN1R1 CD80 IDI2-AS1 TTC22 VAMP5 NSUN3 ATG3 COX10 GUCA1B TMSB4Y SLC4A5 OR1D2 RNF185 PSMB1 ALS2CL S100A5 MR1 IGHG1 PRDM5 CINP
SLC25A23 ELP1 ELK4 LOC57399 LMAN1L CHRNE CCDC181 ZNF460 SEMG2 RPL17 MBL1P TGFB2 TPM1 TMC7 ABO IFNAR1 TCP10L3 GARNL3 TYW1 PADI1 DGKE PLAAT2 NECTIN1 TCP11 NHP2
PSG1 RDH11 SLC25A17 PSORS1C1 MBOAT7 ARR3 KCNA10 NCKIPSD SIRT6 RXYLT1 QTGAL MED9 TTTY2 IQCH OR2J2 DCLK2 RWDD2A SLC19A4P JMJD7 ADRB3 AP4M1 WASHC5 F2RL2 ZNF235 SLC6A4
CPLX2 HCFC2 CD5 GPR75 TSPY1 TIMM9 CETN1 VENTX EIF1 DGCR5 LPAR4 CALU CRHR2 RNF186 SLC25A5 LLPH B2M C3orf36 SLCO1C1 SRF GGA3 KRT38 DLX4 RPAIN PRKY
NF1 TRPA1 TPT1P8 LOC100130741 PBOV1 ANKRD26 PHF24 FAM182B SLC25A4 RPS3A SOX14 OR2B6 ANO2 TMPRSS2 MAGOH2P IZUMO4 RPS25 MAP7D3 PLAAT1 S100A13 PDX1 DOLPP1 UNC93A KIAA0319 RAD23B
RHOC THAP3 IDH3A TBX6 BAIAP2L2 CSNK2A1 ZBTB32 ANP32CP INO80D HLA-DRB6 CASP5 ITGB5 FETUB ZSCAN5A PSMC1 UFSP2 PPP2R5E SNAPC5 SPAM1 FLT3LG TPI1 IL11 CCSER2 SH2D3A PMS2P4
